# CRCGN011_HEPG2_24H:I23

Organism: Homo sapiens
Source: Harmonizome dataset Carcinogenome Chemical Perturbation Carcinogenicity Signatures
Set type: small molecule perturbation
Association: gene-small molecule perturbation associations by differential expression of gene following small molecule perturbation
Measurement: gene expression by L1000 assay

sulforaphane 1.25 um perturbation at 24 h in HEPG2 (Carcinogenome)

Increased expression (25):
LCN2, CXCL2, AMDHD2, RPL39L, P4HTM, INPP4B, PPARG, ABHD6, HDGFL3, CDK2, SSBP2, TIAM1, TREM1, PLSCR3, BHLHE41, BAMBI, HSPA1A, IKZF1, ANAPC10, TTC27, CXCL1, ADAM10, TIMM17B, GPER1, CXCL8

Decreased expression (28):
GNAS, TRIB3, THAP11, GDF15, BMP4, IARS2, CDC20, OXA1L, UGDH, DHRS7, RGS2, GRB14, CCNB2, E4F1, BPHL, TLCD3A, LAG3, RNF167, RBM15B, WASHC4, GTPBP2, EIF2AK1, RECQL4, MORC3, CRB1,
RNF31, FOLH1, TINF2
